# BRD-K26664453_-666_A375_6.0_h_10.0_um

Organism: Homo sapiens
Source: Harmonizome dataset LINCS L1000 CMAP Signatures of Differentially Expressed Genes for Small Molecules
Set type: small molecule perturbation
Association: gene-small molecule associations by differential expression of gene following small molecule perturbation
Measurement: gene expression by L1000 assay

Increased expression (26):
VCAN, PNKP, ITGB4, ERBB3, COL15A1, MINDY1, ETV1, 1060P11.3, NID1, INHBA, DDIT4, GEM, CLIC4, MTA1, TP53, RNF167, MMP11, STC1, CD36, ETS2, STX1A, DUSP4, NEAT1, IGFBP3, MTMR11,
CEMIP2

Decreased expression (13):
- CCND1 (cyclin D1)
- CD59 (CD59 molecule (CD59 blood group))
- CHCHD7 (coiled-coil-helix-coiled-coil-helix domain containing 7)
- CKS2 (CDC28 protein kinase regulatory subunit 2)
- DNAJA1 (DnaJ heat shock protein family (Hsp40) member A1)
- DNAJB1 (DnaJ heat shock protein family (Hsp40) member B1)
- EFEMP1 (EGF-like fibulin extracellular matrix protein 1)
- ELOVL6 (ELOVL fatty acid elongase 6)
- FABP6 (fatty acid binding protein 6)
- MYBL1 (MYB proto-oncogene like 1)
- MYC (MYC proto-oncogene, bHLH transcription factor)
- PRSS23 (serine protease 23)
- SRSF7 (serine and arginine rich splicing factor 7)
